Organism: Homo sapiens
Source: Enrichr library Old CMAP
Set type: genes differentially expressed after treatment with a drug or compound
Resource: http://www.broadinstitute.org/cmap/

Up-regulated or higher (100):
- SEPTIN6
- ADGRF5 (adhesion G protein-coupled receptor F5)
- AKAP8L (A-kinase anchoring protein 8 like)
- ANKH (ANKH inorganic pyrophosphate transport regulator)
- APBB2 (amyloid beta precursor protein binding family B member 2)
- ARMCX2 (armadillo repeat containing X-linked 2)
- ATF6B (activating transcription factor 6 beta)
- ATP6V1C1 (ATPase H+ transporting V1 subunit C1)
- CATR1 (CATR tumorigenicity conversion 1)
- CCDC69 (coiled-coil domain containing 69)
- CCL27 (C-C motif chemokine ligand 27)
- CEMP1 (cementum protein 1)
- CFAP45 (cilia and flagella associated protein 45)
- CFLAR (CASP8 and FADD like apoptosis regulator)
- CILP (cartilage intermediate layer protein)
- CNTLN (centlein)
- COPZ2 (coat protein complex I subunit zeta 2)
- CRTAM (cytotoxic and regulatory T cell molecule)
- CXCL13 (C-X-C motif chemokine ligand 13)
- CYLD (CYLD lysine 63 deubiquitinase)
- DDIT3 (DNA damage inducible transcript 3)
- DICER1 (dicer 1, ribonuclease III)
- DNAJC4 (DnaJ heat shock protein family (Hsp40) member C4)
- DRC11 (dynein regulatory complex subunit 11)
- FBXW4P1 (F-box and WD repeat domain containing 4 pseudogene 1)
- FGFR1 (fibroblast growth factor receptor 1)
- FOXE1 (forkhead box E1)
- FXYD2 (FXYD domain containing ion transport regulator 2)
- GABRA5 (gamma-aminobutyric acid type A receptor subunit alpha5)
- GNPTAB (N-acetylglucosamine-1-phosphate transferase subunits alpha and beta)
- GOSR2 (golgi SNAP receptor complex member 2)
- GPM6B (glycoprotein M6B)
- GPSM3 (G protein signaling modulator 3)
- GPT (glutamic--pyruvic transaminase)
- GRM7 (glutamate metabotropic receptor 7)
- HAL (histidine ammonia-lyase)
- HMOX1 (heme oxygenase 1)
- HYAL1 (hyaluronidase 1)
- IFIT5 (interferon induced protein with tetratricopeptide repeats 5)
- IGLV3-19 (immunoglobulin lambda variable 3-19)
- INHBA (inhibin subunit beta A)
- IPO8 (importin 8)
- ITGB7 (integrin subunit beta 7)
- KIAA1549L (KIAA1549 like)
- KLK8 (kallikrein related peptidase 8)
- LEFTY2 (left-right determination factor 2)
- LEPR (leptin receptor)
- LMAN1L (lectin, mannose binding 1 like)
- LRCH4 (leucine rich repeats and calponin homology domain containing 4)
- MBD3 (methyl-CpG binding domain protein 3)
- MEG3 (maternally expressed 3)
- MGAT2 (alpha-1,6-mannosyl-glycoprotein 2-beta-N-acetylglucosaminyltransferase)
- MGC13053
- MICAL2 (microtubule associated monooxygenase, calponin and LIM domain containing 2)
- MMP26 (matrix metallopeptidase 26)
- MOBP (myelin associated oligodendrocyte basic protein)
- NCAPH2 (non-SMC condensin II complex subunit H2)
- NUP214 (nucleoporin 214)
- NXF2 (nuclear RNA export factor 2)
- OPLAH (5-oxoprolinase, ATP-hydrolysing)
- PDCD6 (programmed cell death 6)
- PDE3B (phosphodiesterase 3B)
- PEG10 (paternally expressed 10)
- PIGO (phosphatidylinositol glycan anchor biosynthesis class O)
- PIN1P1 (peptidylprolyl cis/trans isomerase, NIMA-interacting 1 pseudogene 1)
- PIP5K1A (phosphatidylinositol-4-phosphate 5-kinase type 1 alpha)
- PLCD1 (phospholipase C delta 1)
- PLEKHA2 (pleckstrin homology domain containing A2)
- PRB1 (proline rich protein BstNI subfamily 1)
- PTGER3 (prostaglandin E receptor 3)
- PXDC1 (PX domain containing 1)
- RAB3IL1 (RAB3A interacting protein like 1)
- RAPGEF1 (Rap guanine nucleotide exchange factor 1)
- RB1 (RB transcriptional corepressor 1)
- RGCC (regulator of cell cycle)
- RGS12 (regulator of G protein signaling 12)
- RPS3A (ribosomal protein S3A)
- S100A1 (S100 calcium binding protein A1)
- SEMA7A (semaphorin 7A (JohnMiltonHagen blood group))
- SERPINE1 (serpin family E member 1)
- SH2D3A (SH2 domain containing 3A)
- SHANK1 (SH3 and multiple ankyrin repeat domains 1)
- SIGLEC8 (sialic acid binding Ig like lectin 8)
- SLC6A20 (solute carrier family 6 member 20)
- SLC7A1 (solute carrier family 7 member 1)
- SMAD6 (SMAD family member 6)
- SPDEF (SAM pointed domain containing ETS transcription factor)
- ST6GAL1 (ST6 beta-galactoside alpha-2,6-sialyltransferase 1)
- STOM (stomatin)
- TAF6L (TATA-box binding protein associated factor 6 like)
- TM4SF1 (transmembrane 4 L six family member 1)
- TMEFF1 (transmembrane protein with EGF like and two follistatin like domains 1)
- TMPRSS15 (transmembrane serine protease 15)
- TNC (tenascin C)
- TPSG1 (tryptase gamma 1)
- TRD (T cell receptor delta locus)
- TUBA3C (tubulin alpha 3c)
- UGT8 (UDP glycosyltransferase 8)
- ZBTB7A (zinc finger and BTB domain containing 7A)
- ZNF783 (zinc finger protein 783)

Down-regulated or lower (100):
ABCC4, ABCF3, ABHD14A, ABHD4, ABI3BP, AEN, ASPSCR1, BAHCC1, C10orf95, C6orf47, CBX4, CHKB, CLN6, CXCR2, CYBA, DET1, DYRK3, E2F1, EDC4, EEF2KMT, ELOVL4, EPHA2, ERCC4, ERCC6, ERMAP,
EXD3, EXO5, FAAP24, FBXW7, FCHO1, FRS2, GALK1, GTPBP2, H2AC14, H2AC18, HOXC11, HSPA2, IGFBP6, IMPACT, INPP5J, IRF1, IRF9, KCNN4, KLHL26, KLHL27, L2HGDH, LOC285830, LOC730101, MED15, METTL2B,
MFAP2, MINDY3, MOK, MTARC1, MYL5, NPIPB15, NPM3, NPTX1, NRGN, NUDT13, OPA3, OSMR, PARP16, PHGDH, PLD3, POMZP3, PPFIA3, PRMT7, PROS1, QSER1, RAMP1, RGS17, RHBDF2, RUSC2, SERPINE2,
SGTA, SLC20A2, SLC22A4, SLC9A1, SRD5A3, STK16, STK25, TAOK1, TET3, TMEM121, TMEM254, TNFSF13, TOP6BL, TPRA1, TRIP10, TRPV1, TSPAN5, USP20, WDR19, ZNF16, ZNF205, ZNF573, ZNF701, ZNF747, ZNF787

Set: torasemide-3517
